Organism: Homo sapiens
Source: Harmonizome dataset NIBR DRUG-seq U2OS MoA Box Gene Expression Profiles
Set type: drug perturbation
Association: gene-drug perturbation associations by differential expression of gene following drug perturbation
Measurement: gene expression by RNA-seq

Increased expression (123):
- RPS14 (ribosomal protein S14)
- RPL37A (ribosomal protein L37a)
- RPS27 (ribosomal protein S27)
- MT1E (metallothionein 1E)
- ROMO1 (reactive oxygen species modulator 1)
- RPS15 (ribosomal protein S15)
- FAU (FAU ubiquitin like and ribosomal protein S30 fusion)
- PSMB6 (proteasome 20S subunit beta 6)
- RPL35A (ribosomal protein L35a)
- RPL38 (ribosomal protein L38)
- UBC (ubiquitin C)
- MYL12B (myosin light chain 12B)
- RPL18A (ribosomal protein L18a)
- RPLP2 (ribosomal protein lateral stalk subunit P2)
- MLF2 (myeloid leukemia factor 2)
- ATOX1 (antioxidant 1 copper chaperone)
- BLVRB (biliverdin reductase B)
- HDGF (heparin binding growth factor)
- NDUFB10 (NADH:ubiquinone oxidoreductase subunit B10)
- NDUFA11 (NADH:ubiquinone oxidoreductase subunit A11)
- RPL18 (ribosomal protein L18)
- COX8A (cytochrome c oxidase subunit 8A)
- S100A6 (S100 calcium binding protein A6)
- TAGLN (transgelin)
- GSTP1 (glutathione S-transferase pi 1)
- PTGES2 (prostaglandin E synthase 2)
- HSPA8 (heat shock protein family A (Hsp70) member 8)
- TNNI3 (troponin I3, cardiac type)
- HSPB1 (heat shock protein family B (small) member 1)
- ZNRD2 (zinc ribbon domain containing 2)
- NDUFA9 (NADH:ubiquinone oxidoreductase subunit A9)
- DTYMK (deoxythymidylate kinase)
- RPS29 (ribosomal protein S29)
- NF2 (NF2, moesin-ezrin-radixin like (MERLIN) tumor suppressor)
- COX6B1 (cytochrome c oxidase subunit 6B1)
- UQCR10 (ubiquinol-cytochrome c reductase, complex III subunit X)
- RPS3 (ribosomal protein S3)
- MTLN (mitoregulin)
- SNRPB (small nuclear ribonucleoprotein polypeptides B and B1)
- CCNB1 (cyclin B1)
- MYL2 (myosin light chain 2)
- SNRPD2 (small nuclear ribonucleoprotein D2 polypeptide)
- UQCC3 (ubiquinol-cytochrome c reductase complex assembly factor 3)
- RUVBL2 (RuvB like AAA ATPase 2)
- TMEM256 (transmembrane protein 256)
- SSR4 (signal sequence receptor subunit 4)
- PRDX5 (peroxiredoxin 5)
- NDUFB7 (NADH:ubiquinone oxidoreductase subunit B7)
- CLTB (clathrin light chain B)
- UQCR11 (ubiquinol-cytochrome c reductase, complex III subunit XI)
- YIF1A (Yip1 interacting factor homolog A, membrane trafficking protein)
- UBB (ubiquitin B)
- IMPDH2 (inosine monophosphate dehydrogenase 2)
- PSMB3 (proteasome 20S subunit beta 3)
- TMEM9 (transmembrane protein 9)
- NT5C (5', 3'-nucleotidase, cytosolic)
- TIMM17B (translocase of inner mitochondrial membrane 17B)
- SNX8 (sorting nexin 8)
- PTPN11 (protein tyrosine phosphatase non-receptor type 11)
- KRT17 (keratin 17)
- TAGLN2 (transgelin 2)
- RPS5 (ribosomal protein S5)
- RPL39 (ribosomal protein L39)
- LMNA (lamin A/C)
- POLR2C (RNA polymerase II subunit C)
- NHP2 (NHP2 ribonucleoprotein)
- VPS28 (VPS28 subunit of ESCRT-I)
- NME1 (NME/NM23 nucleoside diphosphate kinase 1)
- MRPL40 (mitochondrial ribosomal protein L40)
- ECHS1 (enoyl-CoA hydratase, short chain 1)
- NDUFC2 (NADH:ubiquinone oxidoreductase subunit C2)
- CHURC1-FNTB (CHURC1-FNTB readthrough)
- NDUFA13 (NADH:ubiquinone oxidoreductase subunit A13)
- RPL15 (ribosomal protein L15)
- C19orf33 (chromosome 19 open reading frame 33)
- TIMM13 (translocase of inner mitochondrial membrane 13)
- TMEM205 (transmembrane protein 205)
- IFITM3 (interferon induced transmembrane protein 3)
- KRT8 (keratin 8)
- HIGD2A (HIG1 hypoxia inducible domain family member 2A)
- NR2F6 (nuclear receptor subfamily 2 group F member 6)
- COX6A1 (cytochrome c oxidase subunit 6A1)
- MVP (major vault protein)
- RPL28 (ribosomal protein L28)
- RPS2 (ribosomal protein S2)
- PLPP2 (phospholipid phosphatase 2)
- NDUFA3 (NADH:ubiquinone oxidoreductase subunit A3)
- CREB3L4 (cAMP responsive element binding protein 3 like 4)
- CCT7 (chaperonin containing TCP1 subunit 7)
- ANXA2 (annexin A2)
- LAMTOR1 (late endosomal/lysosomal adaptor, MAPK and MTOR activator 1)
- TBCB (tubulin folding cofactor B)
- IPO4 (importin 4)
- CRYAB (crystallin alpha B)
- MZT2B (mitotic spindle organizing protein 2B)
- MRPL52 (mitochondrial ribosomal protein L52)
- BOP1 (BOP1 ribosomal biogenesis factor)
- SIGMAR1 (sigma receptor chaperone 1)
- TMBIM6 (transmembrane BAX inhibitor motif containing 6)
- RPL41 (ribosomal protein L41)
- HMGA1 (high mobility group AT-hook 1)
- MICALL1 (MICAL like 1)
- NAA10 (N-alpha-acetyltransferase 10, NatA catalytic subunit)
- GAPDH (glyceraldehyde-3-phosphate dehydrogenase)
- RACK1 (receptor for activated C kinase 1)
- FTL (ferritin light chain)
- COX5B (cytochrome c oxidase subunit 5B)
- LOC112694756 (uncharaterized LOC112694756)
- UNC13D (unc-13 homolog D)
- KRT81 (keratin 81)
- POLD2 (DNA polymerase delta 2, accessory subunit)
- YDJC (YdjC chitooligosaccharide deacetylase homolog)
- PSMD1 (proteasome 26S subunit, non-ATPase 1)
- GSDMD (gasdermin D)
- MICOS13 (mitochondrial contact site and cristae organizing system subunit 13)
- P4HB (prolyl 4-hydroxylase subunit beta)
- PYCR1 (pyrroline-5-carboxylate reductase 1)
- DNPH1 (2'-deoxynucleoside 5'-phosphate N-hydrolase 1)
- SSNA1 (SS nuclear autoantigen 1)
- KRT18 (keratin 18)
- CCDC12 (coiled-coil domain containing 12)
- EIF3K (eukaryotic translation initiation factor 3 subunit K)
- GALE (UDP-galactose-4-epimerase)

Decreased expression (64):
DNMT1, PKM, DHRS2, PPM1G, RRM2, TXNDC5, NFKBIA, PABPC4, TPT1, YBX1, ACTG1, FHL2, LRRC37B, SENP1, HNRNPD, HNRNPA2B1, POTEF, MCM3, LAPTM4B, NUP62, ACTN1, MAGED1, MRGBP, YBX3, HNRNPAB,
MYL6, RPL4, ATP6AP1, EEF1A1, SPPL2A, UBE2E3, RPL27A, FAM168B, MAGEA1, SERPINE1, RXYLT1, SFTPA2, MAGEA4, XPO1, RBM15B, DUSP12, SNAP29, EIF1, LRPAP1, NDN, VAPA, TRA2B, TMEM97, COMMD7, RAB7A,
CCN2, RPS4X, RPL10A, NFE2L1, PTMA, TSPAN3, FEN1, VPS72, MAGEA12, BCAP31, DYNLL2, SALL2, CNBD2, MEPCE

Gene set: BB-08-WM33_0.1uM
Dose=0.1uM, AM 281, CNR1 antagonist targeting CNR1 (Novartis, 4302962)
Link: https://pubchem.ncbi.nlm.nih.gov/compound/4302962
